# Doxorubicin-0.65 mg/kg in Saline-Rat-Liver-3d

Organism: Rattus norvegicus
Source: Enrichr library DrugMatrix
Set type: genes differentially expressed in rat or human cells and tissues after a compound
Resource: https://ntp.niehs.nih.gov/drugmatrix/

Up-regulated or higher (309):
A2m Acaa1b Acaa2 Acadl Acadvl Acat1 Acox1 Adh1c Adh4 Adra2b Adtrp Agt Ak4 Akap4 Akr1c14 Akr7a3 Alas1 Alb Aldh3a2 Amacr Anapc11 Ang Ankrd46 Apoa1 Apoe
Arg1 As3mt Tat Atp5f1c Atp5mc1 Atp5mf Atp6v0b Atp6v1c1 Atp6v1h Bach1 Baz1b Bkgd Bnip3l Bola1 Bri3 Bzw1 C18h18orf32 C1qbp C4bpb Ccs Cd302 Cdo1 Chdh Chpt1 Churc1
Ciao2a Cisd1 Clu Cmbl Cnn3 Col18a1 Comtd1 Cops9 Cox17 Cp Cpb2 Cpn1 Cpt1a Crym Cstb Cyp17a1 Cyp2e1 Cyp3a18 Cyp7a1 Dazap1 Dcxr Decr1 Degs1 Desi2 Dhrs1
Dnajb9 Dsp Dus1l Echdc2 Eci3 Eef1b2 Ehhadh Lbp Eif2s2 Eif3g Eif3h Emc3 Erlin1 Esd Etf1 Etfb F5 Fabp7 Fcf1 Fetub Fgb Fh Fkbp11 Fmo1 Fmo5 Furin
Gabarap Gadd45gip1 Gc Gch1 Gclm Gda Gdf15 Gemin6 Gmppa Gne Gnmt Grpel1 Gsta2 Gstm1 Gsta3 Gstt3 Gys2 Hacl1 Hadhb Hand1 Hdip1 Herpud1 Higd2a Hmgb1 Hmgcr Hmox1
Hp Hprt1 Hsbp1 Hsd17b2 HSD3B Hsd3b7 Hspa8 Iah1 Icam1 Ifrd1 Ilk Immt Inmt Isca2 Isyna1 Itih4 Itm2c Jagn1 Kgd4 Lactb2 Lamtor2 Larp4b Lcn2 LOC679725 Lrp1
Luc7l2 Manf Map2k5 Mat1a Mat2b Mbl1 Mcee Mfsd2a Mgst1 Micos10 Mrnip Mrpl11 Mrpl18 Mrpl32 Mrpl42 Mrpl53 Mrps7 Msmo1 Msrb1 Mtarc1 Mtch2 Mterf4 Myd88 Naxd Naxe
Ndufa3 Ndufa5 Ndufb11 Ndufb5 Ndufb7 Ndufb8 Ndufs2 Ndufv2 Nipsnap1 Nme3 Nop10 Nr1h3 Nrbp2 Nudt16 Nupr1 Orm1 Os9 Ostf1 Pabir1 Pah Park7 Pbld1 Pccb Pck1 Pcolce
Pfdn1 Pfdn2 Pfkfb1 Plau Pmpca Pnpla2 Polr2i Pon1 Ppa1 Ppcs Ppp1ca Ppp4r3a Prdx1 Prelid1 Prkd3 Psma2 Psma6 Psmb3 Psmb4 Pts Puf60 Pxmp2 Pxmp4 Rab5if Ran
Rbm25l1 Rbp1 Rcl1 Rdh16 Retsat RGD1561181 Rnf10 Rnls Rpl10 Rpl10a Rpl18 Rpl23 Rpl29 Rpl32 Rpl35a Rpl39 Rpl6 Rps10 Rps11 Rps17 Rps19 Rps20 Rps3a Rps5 Rps6
S100a9 S100b Sar1b Sdc2 Sdhd Selenoh Selenop Serpina10 Serpina3n Serping1 Slc22a1 Slc25a10 Slc25a33 Slc2a9 Slc37a4 Slc38a3 Smad5 Smim26 Sod2 Spcs3 Srsf5 Ssna1 Stap2 Stard10 Stat3
Stmp1 Suclg1 Supt16h Swi5 Tcp1 Timm17a Tm4sf4 Tmem126a Tmem14c Tmem150a Tmem176a Tmem205 Tmem218 Tmem248 Tmem256 Tmt1a Tprg1l Tram1 Txn1 Ugp2 UGT1A6 Uqcrc2 Uqcrh Urah Use1
Uxt Vps29 Vtn Washc3 Wfdc2 Yars1 Zfp354a

Down-regulated or lower (291):
Aadac, Abcb11, Abcb6, Abcc2, Abcc6, Acadm, Acly, Acsl1, Acsl4, Acss2, Adi1, Adora3, Akr1d1, Alad, Alas2, Alcam, Ankrd13c, Apcs, Apoa2, Apoa5, Arap1, Arf5, Arhgef19, Asic3, Atp1b1,
Atp6ap2, Avpr1a, Azgp1, Baat, Banf1, Bmal1, C1qa, C1qc, C2, C3, C4bpa, C5l1, Ca3, Calm2, Canx, Capn15, Carhsp1, Cavin3, Cbs, Ccdc126, Ccl6, Cd14, Cd74, Cdc42, Cdc50a,
Cdh1, Cebpa, Cept1, Ces1c, CES5, Cfi, Chka, Chst10, Clec4f, Clp1, Clpx, Cmtr1, Comt, Copz1, Crem, Csrp1, Cth, Ctsc, Cyb5a, Cyp1a2, Cyp2c11, Cyp2c22, Cyp2c6, Cyp2f4, Dab2ip,
Ddc, Dennd2b, Dgat2, Dhtkd1, Diaph1, Dmgdh, Dnase1l3, Dpp4, Dpyd, Dpys, Dram2, Ebp, Echs1, Eef2, Ei24, Eif5, Enpp1, Ephx2, Ethe1, Fabp1, Fads1, Fah, Fahd2a, Fbxo7, Fcna,
Folr1, Gbe1, Gck, Gckr, Gdi2, Ghdc, Gjb1, Gk, Gldc, Glod5, Grhpr, Hadh, Hal, Hao2, Helz2, Hibadh, Hmga2, Hnrnpk, Hnrnpm, Hrg, Hsd17b6, Hspa5, Htra1, Ibsp, Inhbe,
Insig2, Irf2bpl, Itih3, Kank1, Kcna2, Khk, Pnp, Kynu, Lage3, Lamp2, Lcat, Ldha, Ldhal1, Lhpp, Litaf, Lman1, LOC100125365, LOC120101643, LOC685548, Lsr, Lypla1, Lypla2, Mal2, Maob, Marchf6,
Mdh2, Mgat3, Mogs, Mpnd, Mrps5, Mst1, Mtarc2, Napa, Ncl-ps1, Ndufb10, Nipsnap3a, Nlgn2, Nnt, Nos2, Notch2, Nrep, Nudt4, Oas1k, Osbpl9, Osgin1, Otc, P4hb, Pdia3, Pdia4, Pecr,
Pemt, Perp, Pgap6, Pgk1, Pgrmc1, Pgrmc2, Phb2, Pigr, Pkdcc, Plaat3, Plg, Plpp3, Pmvk, Pnrc1, Pon2, Popdc2, Ppp1cb, Ppp1r3c, Prdx4, Prlr, Prodh2, Prpf6, Prph, Psma1, Psma4,
Psma5, Psmb10, Psmc1, Psmd4, Psme1, Psme2, Psmg1, Rarres2, Rbis, Rcbtb2, Rdh7, RGD1564906, RGD1565157, RGD1565889, Rida, Rnase4, Rnf128, Rpl12, Rps15, Rps8, Rpsa, Rrp7a, RT1-Da, Sc5d, Sccpdh,
Scp2, Selenbp1, Serpina3c, Serpina3m, Serpind1, Sert1, Shmt2, Sigmar1, Slc10a1, Slc19a2, Slc22a18, Slc27a2, Slc39a8, Slc6a13, Slco1a1, Smpd1, Sparc, Spp2, Srd5a1, St3gal6, Stac3, Stt3b, Sub1, Sult1a1, SULT1C1,
Sult1e1, Sult2a1, Sumo3, Tacr1, Taldo1, Tars1, Tent2, Tfrc, Tmed2, Tmed7, Tmed9, Tmem135, Tmpo, Tpd52l2, Tpt1, Trim5, Tsc22d1, Tspan12, Tst, Ttc13, Ttn, Tubb4b, Txnip, Tyrobp, Ube2f,
Ube2l6, Ubl3, Ufsp2, Ugdh, Upb1, Uso1, Vdac3, Vegfa, Vps51, Vrk3, Wbp1l, Xpo7, Ybx3, Zfand6, Zfp36l1, Znrf1
